Organism: Homo sapiens
Source: CM4AI KOLF21J CRISPRi Gene Perturbation Atlas, Harmonizome

Up-regulated genes (236):
OR51I2, CLIC2, ANKRD53, BTG4, CACNG3, ADAM29, H1-6, FAM204A, GPR33, DRICH1, ENTPD3, CPT1A, EFCAB3, PAX9, SLC17A6, ZNF648, AKR1D1, APOC4, NCOA7, OR3A3, MSX2, PNLIPRP1, SFTPB, MGST1, ASL,
ZNF541, SLC22A6, PARS2, CD180, OVCH1, AWAT1, ZNF593OS, PRRX1, FAM81B, SAG, GPR83, MOGAT3, RASL10A, FAM219A, SLC12A3, SEC31B, LANCL3, SIPA1L2, BIN2, NAP1L3, PADI4, DRP2, EDN2, GRIN3B, AICDA,
SMPD1, SYT15B, PP2D1, ELOB, FANCC, OR1L8, SERPINA6, RRAD, CCN5, PTTG1, EXOSC8, LRIT3, PARD6B, SLC2A7, CD22, RP1, PLAAT2, CELF6, UBQLNL, CFHR4, C9orf57, FOXN4, COL15A1, PSMA6, CCDC141,
IMPG2, CYB5D2, CHRNG, SUN3, SLC25A37, UBA7, ABCA8, MYH7B, RBFA, GDF5, PRR35, SPMIP11, TEKTL1, AQP7, TAS2R19, SULT6B1, NT5E, SYT7, WNT9A, PLEK2, ACKR3, CORO6, SMIM9, OR10A2, CIBAR2,
TCF23, COPZ2, LRRC73, SMCO3, C3orf22, KLF2, PODNL1, IGSF10, REELD1, FAM78A, DOK3, ITGA10, PLIN4, PSG9, NPIPB6, IL17RB, MCHR2, EIF2AK3, GLB1L, ZBED8, CASP6, CDH17, TRPV6, POU4F1, CLEC18B,
BBS1, UTS2B, DNAJC19, TCEAL7, HMX1, SQLE, GJD2, TSPAN19, RUNX3, FGF23, GSC, FGF9, RERGL, MSL3, OLFM2, GPBAR1, SACK1A, CCIN, TTC22, DEFB1, PDE1C, TCP11, PADI6, IYD, APOA5,
OR2A1, PLXNB2, FRRS1L, TCEA3, CSAG2, MYCN, GZMM, LOC124902436, TF, LNX1, PPP1R14D, REG4, LITAFD, FBXO39, ORM2, BHLHE40, CCDC136, CRYM, TM4SF5, RAB11B, TEX53, ZBED6, ITGB3, ACP4, ZNF880,
CLDN14, GDF7, ADH7, IL10RA, LAPTM4B, GH2, SLC35F6, LGALS4, MTTP, PNMA5, TP53, EPN3, OR51B5, ECI2, HRCT1, C1QL4, GCLM, TMEM88, SUMF2, TFAP2B, FRMD1, PDGFRB, UBE2R2, PSRC1, RSPH4A,
MAPK8IP2, PRAM1, TUBA4A, CCDC187, TAS2R41, SMYD1, OXER1, PEX39, SLC26A9, AVP, RSL24D1, UAP1L1, DOK7, C17orf78, IRX5, TCHP, GRAP, BSND, TEKT5, STOML3, PKD2L1, OR2A42, CYP4F12, SKAP1, ZNF628,
SMIM45, CRYBB2, S100B, OR52K1, AMBP, GGT6, HES3, ANXA2R, C10orf67, RSAD2, LRRK2

Silenced gene: PUM2
